# AB-41-IO16_0.1uM

Organism: Homo sapiens
Source: Harmonizome dataset NIBR DRUG-seq U2OS MoA Box Gene Expression Profiles
Set type: drug perturbation
Association: gene-drug perturbation associations by differential expression of gene following drug perturbation
Measurement: gene expression by RNA-seq

Dose=0.1uM (Novartis)

Increased expression (20):
- APRT (adenine phosphoribosyltransferase)
- ARHGEF39 (Rho guanine nucleotide exchange factor 39)
- OST4 (oligosaccharyltransferase complex subunit 4, non-catalytic)
- CSNK2B (casein kinase 2 beta)
- MORF4L2 (mortality factor 4 like 2)
- RPS3 (ribosomal protein S3)
- GALE (UDP-galactose-4-epimerase)
- GPS1 (G protein pathway suppressor 1)
- NME6 (NME/NM23 nucleoside diphosphate kinase 6)
- EWSR1 (EWS RNA binding protein 1)
- PSMD12 (proteasome 26S subunit, non-ATPase 12)
- RHOG (ras homolog family member G)
- ARPP19 (cAMP regulated phosphoprotein 19)
- COX8A (cytochrome c oxidase subunit 8A)
- HSPB1 (heat shock protein family B (small) member 1)
- SERPINH1 (serpin family H member 1)
- SOX9 (SRY-box transcription factor 9)
- SSBP3 (single stranded DNA binding protein 3)
- NOC4L (nucleolar complex associated 4 homolog)
- NCSTN (nicastrin)

Decreased expression (6):
GNG4, TOMM20, SLAIN2, RPS20, B4GALT5, PSEN2
